Organism: Homo sapiens
Source: KnockTF
Method: differential expression after knockdown or knockout of a transcription factor or cofactor; direction is not given

Most changed genes, in the source's order (500):
ST6GALNAC3 KLHL4 MLC1 MSC ITGAL TNC THSD4 DEMA1 TMTC1 SLC7A3 NPAS2 KRT25 HNF4A ADAMTS16 DNAI1 FLRT1 MSI1 LAMA3 SLC5A5 NRXN3 RNF125 FRG2 ESRP1 EPS8L3 ACOT2
NSUN7 RCAN2 APP CCDC110 PLS3 ABLIM3 LRFN3 XKR6 RGPD8 NPW ACSM5 CHI3L2 CYP4F3 GZMH IQCF3 TCL6 NXN CCL26 OLAH MAN1C1 CD36 G0S2 RAB3B DLGAP3 CRHR1
TMEM169 NINL RXFP1 SSX4B HOXD8 STK32A TMIE TMEM145 ANK2 NKD2 NLRP3 MB MYH15 ALDH1L1 LRP2 MYO10 AQP7 RTKN2 BTN1A1 MARVELD3 TMEM125 MAL2 OR2A20P OSCAR CCDC78
FBP2 RASSF8 TXNDC2 KISS1R CLGN SLC4A4 KRT79 PRUNE2 SPRR2D KLK15 ETNK2 ASZ1 ARMCX2 PTPRN TNS3 KCNH4 SLC22A4 AQP1 LIPC LY96 NIBAN3 GAGE2E QTRT1 HBA2 LYPD5
B4GALT6 PLAT EPB41L4A ETS1 ARRDC4 GFI1 PPIL6 GUCY2D CDH22 PSD3 SAMD14 HMCN1 SCARNA2 NLRP4 WNK3 CALCA AQP10 LOC152225 DDX43 JAKMIP3 COL6A2 SLC4A8 NOTCH3 UBL4B TMEM212
ATL1 RGL3 CALCRL ZNF491 CRIM1 JAG1 SLC5A11 H19 MYO15B ANXA3 BSN LPO CD3D EPX TDO2 FGD2 NLRP11 RNF112 FARP1 ANKRD33 TOX2 ZFHX2 CTXN1 HTR1D LOC100294362
SLC8A2 CYFIP2 GALNT17 SOX5 SLIT2 SH3TC1 CKMT1A AKAP4 TERT FCGR1BP BEX5 RAB25 HBA1 IFI16 OTUD6A FCRLA UNC13A ALS2CL SH3PXD2B FCER2 LRRTM1 MN1 SYNPO2 KANK3 FBLIM1
NGFR COL6A3 SLC38A3 LHX3 MAG PDK4 NHSL1 DPPA4 OR4F21 KLHDC7B GALNT13 ANKRD37 AQP9 NRP1 RNF144B ST14 LILRB3 TEKT3 LOXL2 SERPINE2 SERF1A NLRC5 RASGRP3 ATP1B4 BATF3
SLC39A12 ST6GALNAC2 BIK OTOF GRAMD1B KCNA6 SLC23A1 FOXD4L1 SAT2 MGAT4A FAM171B KCNAB1 SGCG FBN3 FCGR1A FPR3 SDC2 LY86-AS1 AFF3 TDRD12 PAG1 GDAP1 H1-4 PPARG ADAT3
NEFH FAIM2 FBLN2 CACNA1B DNAH7 BRS3 LGALS13 IL40 FERMT2 YPEL1 TAC1 FHL1 PCYT1B CR2 GFRA3 ZNF385D ADCY6 LOC728752 TMPRSS9 GNG7 TTC39B FREM1 ZNF415 ZNF667 SULT1C2
LOXL4 MUSTN1 SLC22A15 TRAF3IP3 BMP6 DGCR6 AIF1L SUN3 CLEC4A S100A4 EGF TXNIP CCDC80 RPS6KA2 TMEM221 TMEM170B CDRT4 TLCD3B COL21A1 REN PALM3 HSPA12A IL2RB ACTL8 PRTG
GPR141 KCNG1 EIF5AL1 FMO4 IGSF9 DUSP8 CPNE5 LAMC1 SNX22 SH2D1B HS3ST3A1 CEACAM19 LITAF AQP3 TGM5 CKM EYA4 PERP TNFRSF11A CMTM7 NCF1 CXCL16 LINC03040 C5orf47 ENPP1
LOC645434 ASS1 HVCN1 TMC4 THBD GDPD4 SCARF2 PIK3C2B PRKD1 GNAT2 ANKRD6 CUBN NPHS1 CTRC CAMK1D AP3B2 NTSR1 KLHL29 L1CAM ABCA4 COL15A1 PLAU TUBB1 PLA2G4C SEPTIN4
ALOX15 H3C13 ABCA5 CDKL5 CKMT1B ELAC1 NICOL1 PPP4R4 GLS2 CXADR GOLGA6A EGR3 ARHGAP30 DLGAP2 TCEA3 NEDD9 XG CCDC144A NLGN3 EFHD1 SIPA1L2 COL28A1 DBIL5P TPST1 EME2
PLEKHB1 TIMP2 SULT2A1 RIPK3 HOOK1 PRICKLE1 GNAL ADAM18 TM4SF1 P2RY4 ZNF470 FMN1 ENKUR TIMM13 ROPN1L PRR19 UBTD2 TPM4 TRPV6 MSR1 ATP8B4 MALT1 TSHZ3 OSBPL1A NECTIN4
ITIH3 C2orf78 RAB32 KCNMA1 LAMP3 MANF REC8 JOSD2 TPPP TTC23L FAM41C GUCY1B2 MARCHF1 PLEKHH2 SCN1B CSTA RFPL4A LSP1 ULBP2 MEGF11 ZNF77 WFS1 FMOD DSG3 ITGA10
ACSS1 DPYSL5 MAGEC3 IGF2 NLRC3 ADIPOQ KCNH8 BCAS3 LRFN4 AMIGO2 UNG PARD3B CDHR2 NAGPA FDXACB1 LRRC61 KREMEN2 SH3BGR UFSP1 HSP90B1 PTRH1 HRG CHST3 SLC41A2 RELL2
LGMN RUNX2 ALDH1A1 SLC25A10 BEX2 CEACAM1 MAP3K21 ANKAR CUEDC1 C1orf21 CD93 PECR SEC24D RTEL1 DUSP15 H2AC16 LAMA2 MADCAM1 TEX101 TRIML2 CRIP2 MPZL3 ARL4D RAD21L1 PIWIL2
CXCL11 SPIB TTC39A PDE4D SYPL2 AFF2 F2RL1 SCN3B SMAD1 PDCD1 TM6SF1 PRKAR1B DNAH10 SGCE GBGT1 UTP20 TIMP3 CAGE1 IL17REL FAM86B2 BOP1 KIF1A DIAPH2 ITGAM RBM44
SERPINC1 APLNR ANKRD24 DENND3 CFD TRMT61A CREB3L3 VPREB3 NCAN EMILIN1 PSD2 TBC1D16 ZNF843 ZBTB20 EYS PRSS1 SLC24A2 HSD17B14 OSBP2 LDHA FLT1 DPCD ABCA10 ZNF836 ICA1L

Perturbed factor: CIZ1 (DataSet_04_004)
